Set: Prestwick-1084-6767
Species: Homo sapiens
Database: Harmonizome dataset CMAP Signatures of Differentially Expressed Genes for Small Molecules
Set type: small molecule perturbation
Association: gene-small molecule associations by differential expression of gene following small molecule perturbation
Measurement: gene expression by microarray

Increased expression (98):
- ABCC2 (ATP binding cassette subfamily C member 2)
- AGT (angiotensinogen)
- ALDOB (aldolase, fructose-bisphosphate B)
- ALOX5 (arachidonate 5-lipoxygenase)
- AMT (aminomethyltransferase)
- ARHGEF1 (Rho guanine nucleotide exchange factor 1)
- ASCL1 (achaete-scute family bHLH transcription factor 1)
- BAIAP3 (BAI1 associated protein 3)
- BICDL1 (BICD family like cargo adaptor 1)
- BMP1 (bone morphogenetic protein 1)
- BRF1 (BRF1 general transcription factor IIIB subunit)
- C1QTNF1 (C1q and TNF related 1)
- C3 (complement C3)
- CCKAR (cholecystokinin A receptor)
- CDH17 (cadherin 17)
- CFAP410 (cilia and flagella associated protein 410)
- CLDN11 (claudin 11)
- CLIC2 (CLIC family member 2)
- CLPS (colipase)
- COL11A2 (collagen type XI alpha 2 chain)
- CYTH1 (cytohesin 1)
- DOK1 (docking protein 1)
- DPF1 (double PHD fingers 1)
- DUSP13B (dual specificity phosphatase 13B)
- EFHC2 (EF-hand domain containing 2)
- ELP1 (elongator acetyltransferase complex subunit 1)
- ETNK2 (ethanolamine kinase 2)
- FARP2 (FERM, ARH/RhoGEF and pleckstrin domain protein 2)
- FCAR (Fc alpha receptor)
- FEZ1 (fasciculation and elongation protein zeta 1)
- FGF18 (fibroblast growth factor 18)
- FGF6 (fibroblast growth factor 6)
- FHL1 (four and a half LIM domains 1)
- FRMD4B (FERM domain containing 4B)
- GHRHR (growth hormone releasing hormone receptor)
- GLIPR1 (GLI pathogenesis related 1)
- GPD1 (glycerol-3-phosphate dehydrogenase 1)
- GRB10 (growth factor receptor bound protein 10)
- GSAP (gamma-secretase activating protein)
- GUCY1B1 (guanylate cyclase 1 soluble subunit beta 1)
- HCAR3 (hydroxycarboxylic acid receptor 3)
- HLA-DPA1 (major histocompatibility complex, class II, DP alpha 1)
- IFIT1 (interferon induced protein with tetratricopeptide repeats 1)
- IL11 (interleukin 11)
- IL12RB1 (interleukin 12 receptor subunit beta 1)
- INKA2 (inka box actin regulator 2)
- ITGB3 (integrin subunit beta 3)
- ITGB4 (integrin subunit beta 4)
- KCNJ5 (potassium inwardly rectifying channel subfamily J member 5)
- KRI1 (KRI1 homolog)
- LOC399491
- LPAR4 (lysophosphatidic acid receptor 4)
- MID1 (midline 1)
- MPP2 (MAGUK p55 scaffold protein 2)
- NECAB2 (N-terminal EF-hand calcium binding protein 2)
- NME5 (NME/NM23 family member 5)
- NPAS3 (neuronal PAS domain protein 3)
- OPRK1 (opioid receptor kappa 1)
- OSBPL10 (oxysterol binding protein like 10)
- PARP3 (poly(ADP-ribose) polymerase family member 3)
- PDE4A (phosphodiesterase 4A)
- PPARD (peroxisome proliferator activated receptor delta)
- PTCRA (pre T cell antigen receptor alpha)
- PTGDS (prostaglandin D2 synthase)
- RAB40C (RAB40C, member RAS oncogene family)
- RARRES2 (retinoic acid receptor responder 2)
- RFPL3 (ret finger protein like 3)
- RREB1 (ras responsive element binding protein 1)
- SERPINB3 (serpin family B member 3)
- SFRP4 (secreted frizzled related protein 4)
- SLC13A2 (solute carrier family 13 member 2)
- SLC16A3 (solute carrier family 16 member 3)
- SLC66A1 (solute carrier family 66 member 1)
- SLCO3A1 (solute carrier organic anion transporter family member 3A1)
- SLN (sarcolipin)
- SMG7-AS1 (SMG7 antisense RNA 1)
- SNPH (syntaphilin)
- SPAG8 (sperm associated antigen 8)
- SRSF7 (serine and arginine rich splicing factor 7)
- SSBP1 (single stranded DNA binding protein 1)
- SYN2 (synapsin II)
- TAT (tyrosine aminotransferase)
- TBC1D29P (TBC1 domain family member 29, pseudogene)
- TFDP3 (transcription factor Dp family member 3)
- TGM4 (transglutaminase 4)
- TIMP3 (TIMP metallopeptidase inhibitor 3)
- TJAP1 (tight junction associated protein 1)
- TJP3 (tight junction protein 3)
- TMEM120B (transmembrane protein 120B)
- TTC38 (tetratricopeptide repeat domain 38)
- UBOX5 (U-box domain containing 5)
- VAMP2 (vesicle associated membrane protein 2)
- WFDC2 (WAP four-disulfide core domain 2)
- WNT6 (Wnt family member 6)
- ZNF204P (zinc finger protein 204, pseudogene)
- ZNF41 (zinc finger protein 41)
- ZNF639 (zinc finger protein 639)
- ZNF862 (zinc finger protein 862)

Decreased expression (96):
AKAP12, ANKS1A, ANXA2P3, APOLD1, ARID3B, ASAP1-IT1, B4GALT2, C14orf93, CCNL2, CD302, CDK3, CHML, CHST7, CIC, CIDEC, CLDN1, CNNM1, CRABP1, CRISPLD2, CRY2, CSTPP1, CYP1A1, DDIT3, DHX35, DIS3,
ELAVL3, EPB41L5, ETS2, FAAH, FAM184A, FAM30A, FBXW12, FMO4, FRS2, GPR27, GPX2, GRB7, GUSBP3, H1-3, H2AC14, H2AC18, IFI6, IKZF5, IMPA1, ITGA2, KIAA0319L, LMBR1L, LOC730101, MAP3K5, MYO1E,
NIPAL2, NT5E, OPA3, P2RY6, PIP5K1A, PLA2G4C, PLEKHA6, RAD54L2, RCN1, RGS17, RGS2, RIBC2, RPL13P5, SETD6, SHPK, SIRAL2, SLC38A10, SLC38A12, SLIT2, SNAPC2, SOWAHC, SOX12, STARD5, SYNGR3, TBL1XR1,
TBX19, TEP1, TMEM53, TOPORS, TRAPPC14, TTC33, TUBA3D, TUBG2, USP36, VCPIP1, VEZT, YIPF3, ZBTB38, ZDHHC11, ZFP69B, ZNF480, ZNF510, ZNF516, ZNF696, ZNF770, ZNF84
